Organism: Homo sapiens
Source: Enrichr library LINCS L1000 Chem Pert
Set type: genes differentially expressed after treatment with a drug or compound
Resource: https://clue.io/

Up-regulated or higher (109):
CPS1, EZH2, SLC5A6, JPT2, CLEC16A, ITPR1, ZRSR2, ADO, CREB1, LRPAP1, SPDL1, BORCS6, CBLL1, PTMA, ADH5, XK, CHP2, CCHCR1, CHRNA3, IQGAP1, GOSR1, NQO2, ADRA2B, UBE2C, TSC22D3,
ERAP1, ERG, C5, GABRB3, DDR1, CAPN7, DMWD, APBB1, ADRA2A, CYP3A43, ZNF93, DR1, CCL5, CYP51A1, APBA1, POP4, ACOX3, KCNJ3, DKK3, COL19A1, AP2S1, SMC1A, CST8, DPM2, EIF5B,
FFAR2, ADM, DTNA, FGF5, MVB12B, MAP2K2, BCLAF1, HAVCR1, AOX1, TNPO2, HUS1, ASPN, MEIS3P1, DRAM1, HRC, ZNF787, ZNF821, ACAA2, CTBP2, PPARG, PMAIP1, NCR3, ADAM17, CREB3L1, CTNNAL1,
SLC35A3, APOOL, CPED1, IFNA2, ANXA11, C1orf35, ANP32E, ATXN10, RRP8, SYNGR3, MTMR7, BRAP, HTR5A, CCDC15, ZNRF4, RNMT, ARHGAP19, RBM15B, PAX8, CD209, FAM50A, SH3BP5, NBR1, CORO1A, NRXN2,
CIAPIN1, COPZ1, MTCL1, ZP2, SFRP1, ENTREP3, GAA, CLDN15, UBQLN2

Down-regulated or lower (113):
ABCE1, ABCF3, ABHD6, ACKR4, ADGRB3, ADGRE3, AICDA, AJAP1, AKT1, ALDH18A1, AMD1, ANAPC5, APOC4, APOE, APOF, APPBP2, APRT, ARHGAP33, ARHGAP35, ASGR2, ATP2B3, ATP6V1D, ATP6V1G1, ATP8B4, ATXN1,
BAZ2A, BCAT2, BCL6, BFSP1, BLCAP, BNIP3L, BRCA2, C1orf56, C7, CACNA1G, CACNG2, CASP7, CBFA2T2, CCDC81, CCHCR1, CD164, CD27, CDC25A, CDC27, CDC42BPA, CDK16, CDKN2D, CEBPE, CENPN, CHRNA4,
CIAO3, CNOT4, COA1, COX7A2, COX7B, CRISP3, CRYBB1, CSGALNACT2, DCAF8, DCUN1D4, DEGS1, DHRS2, ECPAS, EED, EID1, ELAVL1, EPM2AIP1, EPN1, EPX, FAM149B1, FAS, FBXL12, FOLH1, FUBP1, FZR1,
GFPT1, GHRHR, GUCY1A2, HBB, HFE, HIF3A, HNRNPL, IKBKE, IL1B, IL27RA, IPO7, ITM2B, KIAA0319L, KIF18B, LILRA6, LOC100287483, LSR, MFNG, NAV2, NENF, NR4A3, NUCB1, ODAD2, OGDH, PAFAH1B3,
PHC1, PMM2, PPID, PPP1R13B, RETREG2, RPL39L, STAMBP, STAT5B, TAF7L, TAPT1, TGFBR2, TWF2, VCL

Gene set: CPC016 NPC 24H-BRD-K37865504-10.0
